Gene list: Palmatine (chloride)_A498
Species: Homo sapiens
Database: Harmonizome dataset Tahoe Therapeutics Tahoe 100M Perturbation Atlas
Description: Palmatine (chloride) perturbation in A498 cell line (Tahoe Therapeutics)
Set type: drug perturbation
Association: gene-drug perturbation associations by differential expression of gene following drug perturbation
Measurement: gene expression by RNA-seq

Increased expression (100):
- ASPH (aspartate beta-hydroxylase)
- EXT1 (exostosin glycosyltransferase 1)
- PLOD2 (procollagen-lysine,2-oxoglutarate 5-dioxygenase 2)
- HNRNPA2B1 (heterogeneous nuclear ribonucleoprotein A2/B1)
- ZC3HAV1 (zinc finger CCCH-type containing, antiviral 1)
- PDLIM5 (PDZ and LIM domain 5)
- VCL (vinculin)
- ZSWIM6 (zinc finger SWIM-type containing 6)
- NAV2 (neuron navigator 2)
- RIGI (RNA sensor RIG-I)
- KYNU (kynureninase)
- PALM2AKAP2 (PALM2 and AKAP2 fusion)
- TFPI (tissue factor pathway inhibitor)
- SPTBN1 (spectrin beta, non-erythrocytic 1)
- FRMD4A (FERM domain containing 4A)
- MYH9 (myosin heavy chain 9)
- DCBLD2 (discoidin, CUB and LCCL domain containing 2)
- RNF213 (ring finger protein 213)
- IMMP2L (inner mitochondrial membrane peptidase subunit 2)
- ABL2 (ABL proto-oncogene 2, non-receptor tyrosine kinase)
- KCNMA1 (potassium calcium-activated channel subfamily M alpha 1)
- RAI14 (retinoic acid induced 14)
- SMAD3 (SMAD family member 3)
- FNDC3B (fibronectin type III domain containing 3B)
- FAT1 (FAT atypical cadherin 1)
- RABGEF1 (RAB guanine nucleotide exchange factor 1)
- AFF1 (ALF transcription elongation factor 1)
- CRIM1 (cysteine rich transmembrane BMP regulator 1)
- CALU (calumenin)
- HDAC9 (histone deacetylase 9)
- INTS6 (integrator complex subunit 6)
- NFE2L1 (NFE2 like bZIP transcription factor 1)
- GFPT1 (glutamine--fructose-6-phosphate transaminase 1)
- MX1 (MX dynamin like GTPase 1)
- ANXA2 (annexin A2)
- ESYT2 (extended synaptotagmin 2)
- CREB5 (cAMP responsive element binding protein 5)
- ITGB1 (integrin subunit beta 1)
- IGFN1 (immunoglobulin like and fibronectin type III domain containing 1)
- HIVEP2 (HIVEP zinc finger 2)
- TGM2 (transglutaminase 2)
- MYOF (myoferlin)
- GPC6 (glypican 6)
- PARP14 (poly(ADP-ribose) polymerase family member 14)
- JAK1 (Janus kinase 1)
- GOLGB1 (golgin B1)
- CSNK1A1 (casein kinase 1 alpha 1)
- DST (dystonin)
- STAT1 (signal transducer and activator of transcription 1)
- SEC31A (SEC31 homolog A, COPII component)
- RRM2 (ribonucleotide reductase regulatory subunit M2)
- CTBP2 (C-terminal binding protein 2)
- IFIT3 (interferon induced protein with tetratricopeptide repeats 3)
- SMC4 (structural maintenance of chromosomes 4)
- EXOC4 (exocyst complex component 4)
- CD44 (CD44 molecule (IN blood group))
- LHFPL2 (LHFPL tetraspan subfamily member 2)
- SAMD4A (sterile alpha motif domain containing 4A)
- TRIO (trio Rho guanine nucleotide exchange factor)
- GLIS3 (GLIS family zinc finger 3)
- TUT7 (terminal uridylyl transferase 7)
- RDH10 (retinol dehydrogenase 10)
- SP100 (SP100 nuclear body protein)
- IFIT2 (interferon induced protein with tetratricopeptide repeats 2)
- MYO1E (myosin IE)
- RAD51B (RAD51 paralog B)
- UBA6 (ubiquitin like modifier activating enzyme 6)
- IQGAP1 (IQ motif containing GTPase activating protein 1)
- PAX8 (paired box 8)
- OASL (2'-5'-oligoadenylate synthetase like)
- DIAPH3 (diaphanous related formin 3)
- IFI44L (interferon induced protein 44 like)
- RPS2 (ribosomal protein S2)
- ZNF644 (zinc finger protein 644)
- FRMD5 (FERM domain containing 5)
- IQCJ-SCHIP1 (IQCJ-SCHIP1 readthrough)
- NCAPG2 (non-SMC condensin II complex subunit G2)
- SHB (SH2 domain containing adaptor protein B)
- EIF2AK2 (eukaryotic translation initiation factor 2 alpha kinase 2)
- EGFR (epidermal growth factor receptor)
- SPTAN1 (spectrin alpha, non-erythrocytic 1)
- UBAP2 (ubiquitin associated protein 2)
- PRKDC (protein kinase, DNA-activated, catalytic subunit)
- PLEC (plectin)
- PALLD (palladin, cytoskeletal associated protein)
- PBX1 (PBX homeobox 1)
- LYST (lysosomal trafficking regulator)
- ATP2B1 (ATPase plasma membrane Ca2+ transporting 1)
- IFIH1 (interferon induced with helicase C domain 1)
- OAS3 (2'-5'-oligoadenylate synthetase 3)
- IFI16 (interferon gamma inducible protein 16)
- CANX (calnexin)
- KIRREL3 (kirre like nephrin family adhesion molecule 3)
- SRGAP1 (SLIT-ROBO Rho GTPase activating protein 1)
- DOCK5 (dedicator of cytokinesis 5)
- NRP2 (neuropilin 2)
- SLFN5 (schlafen family member 5)
- EFNA5 (ephrin A5)
- LRRFIP1 (LRR binding FLII interacting protein 1)
- OAS2 (2'-5'-oligoadenylate synthetase 2)

Decreased expression (100):
TMSB10, VIM, FTL, RPS6, IGFBP3, HSPA5, POTEF, CXCL8, SERPINE1, HSPB1, PABPC1, PTMA, RPL35A, SPARC, GAPDH, RPS19, EIF1, NDRG1, RPL23, PFN1, AKR1B1, MT2A, FTH1, MDM2, RPS4X,
GARS1, CCL2, RPLP2, RPS24, GDF15, CTSD, EEF2, UGCG, RPL34, GLS2, RPS8, RPS5, RPL8, SCD, RPS21, RPL28, RPLP1, TPT1, RPL31, ACTG1, IRS2, PTBP3, PRRC2C, CSF1, UBE2D2,
RPL19, NAP1L1, ACSL4, INSIG1, CBX3, DSTN, TKT, ZFP36L1, ABCA1, RPS13, GNAS, RPS14, RPL37A, RPL5, P4HB, CP, ANKRD10, RPS23, MAP3K2, CADM1, ARL6IP1, RPL36A, SERF2, RPS11, ZFAND3,
CXXC1, GOLGA4, RPL32, DDIT4, LGALS1, G0S2, NAMPT, SP3, RPS16, ALDH1A1, USP3, EIF4A1, PIK3C2A, S100A6, PALS2, NPM1, COTL1, CELF1, PKM, RALA, PDIA3, ARID4B, RPS27A, HLA-B, DENND2B
